# BRD-K14262397

Organism: Homo sapiens
Source: Harmonizome dataset LINCS L1000 CMAP Chemical Perturbation Consensus Signatures
Set type: small molecule perturbation
Association: gene-small molecule associations by differential expression of gene following small molecule perturbation
Measurement: gene expression by L1000 assay

Increased expression (215):
GALNT1, OXCT1, ATP2C1, C5orf22, NUDT4, TM9SF2, PSMG2, PEX11B, COL5A2, ATMIN, VAPA, CPNE3, SGPL1, RALBP1, C5orf15, SMAD2, NAA50, ITGBL1, CCNG1, SLC30A9, TYMS, ABCC4, NCSTN, LAMP2, TOGARAM1,
LRRC40, ZFAND1, VPS13B, PRSS1, MON2, VBP1, ZFP64, LETMD1, RDH11, DECR1, UPK3A, LRRC15, OLFML2B, FBXL4, PSMA4, TNFAIP6, CYP1B1, CAT, STRN3, PPP4R1, UBXN2B, TTC33, RECQL, SEH1L, RBBP8,
AGMAT, SKIC3, UFL1, XPO1, IPO5, PDGFRL, VPS26A, FKBP3, CRISP3, TAF2, YTHDF3, IMPA1, PPP1R8, ARNT, STXBP3, CDK2AP1, CILP, CEP192, TWF1, UPF3A, ASPN, CLDN10, RACGAP1, IBTK, LANCL1,
PPP1R12A, UPK1A, MPPE1, GOSR1, RABL3, RNF6, HMG20A, KYAT3, PDCL, DCUN1D1, APC, PDS5A, PRDX4, PHTF2, OBI1, CRNKL1, MFF, MYCL, FAM3C, ABCA11P, HACD2, MBIP, PFN2, GP2, UBL3,
PPP2R5C, BLTP3B, IFT25, CSE1L, RAB22A, ENTPD4, RALGAPA1, PPM1B, BECN1, CMAS, LRBA, DCN, NBN, APOOL, TMX1, PPIP5K2, SEPTIN11, ASCC1, PAIP1, ANXA7, SRP54, APPL1, KIF1B, RAP2A, SOHLH2,
ENTPD3, ABI1, ADAMTS5, VAMP7, TRMT1L, MOB1A, PHTF1, TMEM50A, TMED7, RFK, PALS1, TNKS, VGLL3, SLC24A3, SHANK2, FBXW11, DROSHA, CLDN16, FRMD4B, PFDN4, KIF2A, FBXO22, UPK2, ZFYVE26, SECISBP2L,
ITGA2B, JTB, RECK, ALDH5A1, NINJ2, ZBED1, XPOT, BMI1, MAP4K5, CUZD1, DHRS1, RHOQ, ZNF267, PHF3, MALT1, SLC38A6, GRSF1, ERCC5, COL11A1, PSMB4, VCAN, ZMPSTE24, WWP1, PSIP1, RABGAP1L,
TMEM267, LPGAT1, ZNF184, HMGN4, GMNN, TNFRSF9, KIFAP3, MEOX2, MAPK6, MAPK1IP1L, PPM1A, SLC37A1, ATP10A, COMP, TOP2B, GOLPH3L, OMD, VWA8, LXN, SLC39A6, HMGXB4, PDE1A, KCTD9, TMEM106B, SMCHD1,
ARPC5, DPY19L4, PDZD8, PIGN, GAS1, STX6, MAP3K8, CDK14, PARG, PBK, RIPK2, OLFML3, CDYL, COCH, SGMS1

Decreased expression (223):
ZNF324, EXT1, CORO7, CD44, HPCAL1, CALML5, DGKZ, ALDH3B2, SERHL2, GLOD4, RHOT2, IPPK, TREML2, CFP, EFHD2, TOP3B, EIF2B5, DPEP2, PLEKHO1, TWNK, TESK1, NBEAL2, CABIN1, COA7, ZGPAT,
CLEC4M, CXCR5, PRODH, ADRM1, LHCGR, TOMM40, P2RY4, MAPK8IP3, IMPDH1, SDAD1, OTUB1, IL11, IER2, E2F4, GATAD2A, HK3, LTB4R, PON3, KDM6B, ARRB2, SSBP3, SLC6A7, AGRP, TTLL4, H2BC5,
CD1E, EPX, DOC2B, GGT1, H1-10, MAP3K11, HIP1R, KREMEN2, NAGPA, GS1-600G8.3, ZNF787, ZAP70, GKN1, ANAPC2, SOSTDC1, HIVEP3, ARHGAP25, KRT31, CCT8L2, CPLANE2, GRIN2C, ARHGEF1, SIGIRR, GPA33, TAS2R3,
GINS4, LRCH4, LONP1, ACD, UBE2O, CLCN7, NOS3, SEC14L2, GGTLC1, KCNJ5, PHKA1, LYL1, EGFL7, KRT85, KHK, KDM4B, UNC93A, LCT, MARK2, H2AC18, ABCB8, ADTRP, KRT32, PRKAR1B, UBIAD1,
SDC3, PGPEP1, DMWD, NXPH4, GAL, FASTK, SURF2, SORCS3, WDR46, OPCML, PI4KA, TAF1, OGFR, CYP21A2, UCKL1, NUBP2, COQ6, GPATCH4, TLN1, UBE2I, PUM1, SHFL, OR3A1, GNB1L, RHPN1-AS1,
RGS19, VASP, ARNT2, ATP6V0D1, MYO1A, KDM5B, ATP1B2, NR1H4, MRM3, PRG3, REX1BD, ADAM11, EHBP1L1, PTPRK, ARFGAP3, ROGDI, PKNOX2, SACK1E, ABCA7, AXIN1, ILKAP, ORAI2, APOBR, BRME1, PDPR,
COL9A3, OGDH, LAMB4, FBXL6, ETV5, THRB, GPSM3, KRT33A, ASIC4, EFCC1, RORC, SUPT5H, ALAS1, DSC1, STAB2, PILRB, SPRY4, BCO1, TNPO1, HMGA1, CORO2A, BRD2, LSG1, GPR31, GRPEL1,
CRX, ADAMTS12, TELO2, RUSC2, TUFM, EPHB1, TCN2, ST8SIA2, IMPG2, MYO1C, KRT20, TP53AIP1, SEZ6L, VIPR1, CERT1, RANGAP1, ANGPT2, MCHR1, NUFIP1, KBTBD11, GMIP, SLC25A22, RIN3, CCNJL, ARVCF,
MUS81, SLC3A1, MGST2, PVR, GFI1, TCOF1, NSUN5, RASGRP2, SH2B1, UTP6, CD1B, PTMS, CRK, FHOD1, NUP214, C1orf35, APOE, FTSJ3, SUGP1, TNFRSF13B, OPHN1, RALGDS, GEMIN4
